Organism: Homo sapiens
Source: CM4AI KOLF21J CRISPRi Gene Perturbation Atlas, Harmonizome

Up-regulated genes (391):
ABCC8, ABHD10, ACADL, ACBD5, ADAMTS8, ADGRG2, ADPRS, ADRA2C, ADSS2, AGO2, ALDH9A1, ALG5, ALKBH4, ALKBH8, ALS2, ANKRD27, ANKRD34B, ANKRD46, ARHGAP1, ARHGAP5, ARSG, ARSJ, ASB2, ASF1B, ASMTL,
ATL3, ATP2C1, ATP6V1B2, ATP6V1E1, AURKB, BAG5, BBOX1, BCKDHA, BDH2, BEX4, BICDL1, BNIP3, BRD9, BRMS1L, BSDC1, BTG1, BTN2A1, C1orf52, C5orf22, CA14, CACFD1, CACNA1D, CACNB3, CASD1, CCDC43,
CCDC57, CCDC93, CCNL2, CCSER2, CCZ1B, CD47, CDA, CDIP1, CDK16, CDRT4, CEBPZOS, CELF4, CELF5, CELSR3, CEP290, CERK, CFAP210, CHCHD6, CHP1, CHRAC1, CHRNA7, CHRND, CLIC4, CLTCL1, CMKLR1,
CMKLR2, CMPK1, CNTNAP3B, CNTRL, COIL, COPG1, COPS4, COQ9, CORO1B, CPS1, CREBZF, CROCC, CRTAP, CYBC1, DCLK2, DDOST, DDR2, DHX38, DMC1, DNM2, DNPH1, DOCK11, DTWD1, DUS4L, EEF2K,
EFHC2, EFNB3, EGF, EIF2B2, EIF3G, ENC1, ENHO, EPB41L4B, ESYT1, EXD2, EXOSC1, EZH2, F8, FAM162A, FAM50A, FHL3, FN1, FPGS, FSD1, FXN, GALNT11, GANC, GARRE1, GGT1, GLA,
GPR82, GRM5, GSTO2, GSTP1, GTF2H1, GYPC, H1-0, HAUS8, HES1, HIF3A, HK2, HLA-DRA, HLA-F, HMBOX1, HMSD, HNRNPH2, HNRNPLL, HPS3, HPSE2, HSPG2, ICAM3, IFI35, IFNAR1, IFT70B, IL17RD,
INTS2, IRAG2, ISM1, ITGA9, ITM2A, ITPR3, JMJD6, JMY, KCNE1, KIAA0040, KICS2, KIRREL3, KLHL9, KNTC1, KRAS, L3MBTL4, LAMA5, LARP6, LBH, LCTL, LDLRAP1, LMTK3, LTV1, LXN, MAN2B2,
MAP1LC3B2, MAPT, MBNL2, MBP, MCM2, MCM6, MED14, MFSD11, MIEF1, MIOS, MKX, MLST8, MNT, MPV17L2, MTFMT, MTHFSD, MYO18A, MYORG, MYPOP, NALCN, NDRG3, NDRG4, NDUFAF6, NDUFB3, NDUFC1,
NMNAT3, NOA1, NOC3L, NPHP1, NPY5R, NR1H2, NSUN2, NT5M, NUBP1, NUP50, OLFM1, OR51B5, ORC5, OSTF1, OXA1L, PAGR1, PARP11, PARP4, PCDHA6, PCNX3, PDE4B, PDE4DIP, PDE9A, PDHB, PEX7,
PFKFB4, PIGV, PILRB, PISD, PKD1, PKIG, PKMYT1, PKN3, PKNOX2, PLAGL2, PLCG2, PLD6, PLEKHB2, PLTP, PMVK, POFUT1, POGLUT3, PPFIA4, PPP1R13L, PPWD1, PRXL2C, PTPA, PTS, PWWP2A, PYGL,
QTRT2, R3HDM2, RAB1B, RAB42, RABGGTB, RAI1, RAMP2, RANBP3, RAPGEFL1, RB1, RBM15, REV1, RGL3, RIC1, RIDA, RNF114, RPL26L1, RRN3, RRS1, RWDD3, S100A4, SAXO6, SCPEP1, SCRN3, SDC3,
SELENOM, SEMA4D, SEPSECS, SERINC1, SGSM2, SGTA, SH3BGRL, SH3BGRL2, SH3BP1, SH3RF3, SHFL, SIAH2, SKAP1, SLC16A4, SLC22A3, SLC26A5, SLCO6A1, SLU7, SMARCC2, SMARCD2, SMIM14, SMIM20, SMYD4, SNAPC5, SNX2,
SP4, SPATA24, SPCS3, SPINK13, SPOCK1, SPRED1, SRP54, SRPRB, SSBP4, SSTR2, STAMBP, STARD10, STARD4, STXBP4, STYXL2, SUFU, SULT1A2, SYT2, TAFAZZIN, TANGO2, TAX1BP3, TBC1D22B, TDRD5, TERT, THBS2,
THSD7A, TK1, TMEM163, TMEM185B, TMEM208, TMEM231, TMEM80, TMPPE, TNFRSF8, TNIP1, TOR3A, TP53I13, TPD52L2, TRIM56, TRIM62, TRIM66, TRPA1, TSKU, TSPAN2, TSPAN7, TSSC4, TUBGCP2, TUBGCP5, TVP23A, TXNRD3,
UBASH3B, UBE2J1, UBE4B, UBTD1, UGDH, UGT3A2, UPK3BL2, UPP1, UQCC6, USF1, USP4, VCF1, VSTM5, VWA5A, WDR33, WDR76, XAB2, XTBD1, YIPF4, ZBTB22, ZBTB24, ZBTB39, ZFP36L1, ZFP62, ZMYM5,
ZMYND19, ZNF114, ZNF234, ZNF346, ZNF358, ZNF362, ZNF385B, ZNF416, ZNF620, ZNF699, ZNF791, ZNF837, ZNHIT3, ZSCAN18, ZSCAN23, ZSCAN26

Silenced gene: TIMM23B
